Gene list: LJP009 MCF7 24H-saracatinib-0.37
Species: Homo sapiens
Database: Enrichr library LINCS L1000 Chem Pert
Set type: genes differentially expressed after treatment with a drug or compound
Resource: https://clue.io/

Up-regulated or higher (33):
ABCC3, ALDH1A3, APOBEC3G, AREG, CCND2, COL4A2, CXCL2, DDIT4, EGFR, FLRT3, H2AC6, H2BC12, H2BC12L, H2BC5, HOPX, ID4, ITGBL1, KRT6B, LMO3, MBNL2, MET, MID1, NR2F2, RAB38, RNF128,
SFTPB, SPRR1B, ST3GAL5, TFAP2A, TIMP3, TIPARP, TMEM45A, TXNIP

Down-regulated or lower (24):
- APOE (apolipoprotein E)
- CFB (complement factor B)
- CLGN (calmegin)
- COX7A1 (cytochrome c oxidase subunit 7A1)
- EFHD1 (EF-hand domain family member D1)
- ESR1 (estrogen receptor 1)
- FBXL12 (F-box and leucine rich repeat protein 12)
- GNL3L (G protein nucleolar 3 like)
- GREM1 (gremlin 1, DAN family BMP antagonist)
- HAPLN1 (hyaluronan and proteoglycan link protein 1)
- MAGEA3 (MAGE family member A3)
- MAGEA6 (MAGE family member A6)
- MAPKAPK5 (MAPK activated protein kinase 5)
- MUC1 (mucin 1, cell surface associated)
- MUC16 (mucin 16, cell surface associated)
- NTS (neurotensin)
- PHKA1 (phosphorylase kinase regulatory subunit alpha 1)
- PLAGL1 (PLAG1 like zinc finger 1)
- PLK1 (polo like kinase 1)
- RGS5 (regulator of G protein signaling 5)
- S100P (S100 calcium binding protein P)
- SCGB2A1 (secretoglobin family 2A member 1)
- STC1 (stanniocalcin 1)
- TMEM158 (transmembrane protein 158)
